Gene set: BRD-K58284322
Species: Homo sapiens
Database: Harmonizome dataset LINCS L1000 CMAP Chemical Perturbation Consensus Signatures
Set type: small molecule perturbation
Association: gene-small molecule associations by differential expression of gene following small molecule perturbation
Measurement: gene expression by L1000 assay

Decreased expression (2):
- RPS6 (ribosomal protein S6)
- GALNT8 (polypeptide N-acetylgalactosaminyltransferase 8)
